Genes Down-Regulated In PC12 Htt-Q74 Vs PC12 Htt-Q23 Upon 48 H Of Induction PMID28499347
Homo sapiens, Enrichr library HDSigDB Human 2021

Study: PMID:28499347
Set type: gene signatures collected for Huntington's disease research
Resource: https://www.hdinhd.org/

Genes (405):
A3GALT2, A4GALT, ABCA7, ABHD2, ABHD5, ABRACL, ACAT1, ACTN1, ACY1, ADD3, ADM, ADORA2A, AGTR2, AKAP11, AMPD3, ANKH, ANO10, AP3S1, APOBEC2, APOOL, ARHGEF26, ARHGEF28, ARHGEF3, ARL6IP1, ARNT2,
ARSA, ASCL1, ASIC1, ASIC4, ASL, ASPHD2, ATCAY, ATG7, ATP1A1, ATP6V1B2, AURKB, BBLN, BCL2L1, BCL2L11, BDH1, BHLHE40, BMP2, BMP7, BOK, BRINP2, BTG2, C1QL1, C2CD4A, C2CD4B, CA12,
CACNB1, CBLN1, CBX2, CCDC22, CCL7, CCND1, CCNY, CD24, CD9, CDC25B, CDC6, CDCA7, CDK18, CDK6, CDK8, CDO1, CEBPB, CELF3, CENATAC, CEP41, CERK, CFAP53, CHAF1A, CHGB, CHRNA3,
CHRNA5, CHRNB4, CHST1, CILP, CLIC1, CLK2, CLMN, CLPB, CORO1A, COX4I2, CRAT, CSPP1, CSRNP1, CTRC, CXCL14, CXXC1, CYB561, CYGB, CYTH3, DBH, DDC, DDIT4, DESI1, DGAT1, DGKH,
DHX34, DISP2, DIXDC1, DKK3, DLG5, DLK1, DOC2B, DOK4, DRC12, DUSP1, DUSP5, E2F1, EGLN1, EGLN3, ELOF1, EMILIN1, EML5, EMP3, ENAH, EPAS1, EPB41L4A, EPB41L5, EPHA8, ETV4, FADS2,
FAM162A, FAM163A, FAM171A1, FAM20C, FAM222A, FASN, FBXO45, FEM1B, FGF11, FIGNL1, FITM2, FOS, FURIN, FYB1, G0S2, GABRB3, GALK1, GALNT10, GALNT14, GALNT3, GALNT6, GALNT9, GATA2, GCH1, GJB5,
GJD2, GMPPA, GNAQ, GOLGA7B, GPR139, GPR22, GRIN2C, GRK5, GSE1, H1-0, H1-3, H2BC11, HAND1, HAND2, HEATR5A, HES1, HK2, HM13, HMGCR, HMX1, HNRNPDL, HOMER2, HOXC8, HTRA2, ID1,
ID3, IER2, IGSF9, IKBKB, IL20RA, IL4R, IQGAP3, IRF2BPL, IRS2, ISYNA1, ITGA3, ITPK1, IVD, JUND, KCNC4, KCNG2, KCNK3, KCNMA1, KCNN3, KIF26A, KIF26B, KLF10, KLF16, KLHDC10, KNSTRN,
KPNB1, KRT18, KRT8, LCN2, LDLRAP1, LINGO1, LITAF, LMBR1, LOXL3, LPCAT2, LPL, LRRC3, LRRC42, LY6D, MAB21L1, MACO1, MAGEH1, MAGIX, MAN1A2, MAP3K6, MARCHF4, MBD1, MCAM, MCM3, MCM6,
MDGA1, MEST, MIS18A, MMD, MTFP1, MYCN, NGFR, NINJ1, NLGN2, NPY1R, NREP, NRN1, NSG1, NSG2, NT5DC2, NUF2, OLFM1, ORC6, OSBPL10, OTUB2, P2RX2, P2RY12, PARP3, PARVA, PASK,
PATZ1, PC, PCDH1, PCDHA5, PDE3A, PDP1, PELO, PFKL, PGF, PGM2, PHC2, PHOX2A, PI16, PIANP, PKDCC, PLCD3, PLEKHB1, PLK3, PLXDC1, PLXND1, PNOC, POLD1, POR, PPFIA2, PPFIBP2,
PPP1R13B, PPP1R3B, PPP2R5A, PPP2R5C, PRKAG2, PRKCA, PRPH, PTBP3, PTPN18, PTPRR, QRSL1, RAB27A, RAI1, RANBP6, RARA, RASD2, RASSF7, RBP4, RCAN1, RCC2, RET, RGL2, RGS4, RHEB, RMI2,
RNF217, RNF34, RPH3AL, RRAS2, RRH, RSPH1, RSPO1, S100A3, SACK1D, SCG2, SCN3B, SCTR, SCUBE1, SCX, SDC4, SDK2, SEC61B, SEMA4C, SERPINE1, SEZ6, SEZ6L, SGPP2, SGSM2, SGSM3, SHC1,
SHISA2, SIPA1L2, SLC10A4, SLC18A1, SLC22A10, SLC22A25, SLC22A9, SLC26A4, SLC29A1, SLC29A4, SLC2A1, SLC31A1, SLC35D3, SLC37A1, SLCO3A1, SLCO4A1, SLIT3, SMARCD2, SMTN, SNAP25, SOCS3, SOX12, SPDL1, SPEM1, SPP2,
SPR, SQLE, SREBF1, SSBP4, ST8SIA1, STAC, STC2, STK32C, SYP, SYT17, SYTL4, TAGLN2, TBX4, TDRD5, TDRKH, TEAD1, TESC, TH, THRA, TJP3, TK1, TLE2, TLE3, TLN2, TLX2,
TM4SF1, TM4SF4, TMEM121, TMEM132E, TMEM147, TMEM158, TMEM178A, TMEM255B, TMEM51, TMEM64, TP53I11, TPBGL, TRIM36, TRIM47, TRPV2, TSPAN1, TSPEAR, TUB, TUFM, UTP15, VAMP1, VASN, VAV2, VEGFA, ZC2HC1A,
ZFAND6, ZFPM1, ZMYND8, ZNF324, ZNF324B
